Gene list: CPC020 MCF7 24H-azathioprine-10.0
Species: Homo sapiens
Database: Enrichr library LINCS L1000 Chem Pert
Set type: genes differentially expressed after treatment with a drug or compound
Resource: https://clue.io/

Up-regulated or higher (43):
CLN3, TAPBPL, TRPM3, IDH3A, HEMK1, ACSF2, IL16, KCNK5, NPY, CEBPZ, ATP6V1C1, IRF5, ADRA1A, NRP2, ALDH18A1, EP300, ITCH, IL15, CAPN10, ITGB3BP, CASKIN2, PKP3, LMO4, MACF1, ABCF2,
AAK1, PIP4K2A, RELB, USP14, AASS, ARHGAP12, OGFRL1, P2RY2, PPFIBP2, TAX1BP1, PGGT1B, MVB12B, NAV2, PRPH, ABI2, TM9SF1, DTL, PYY

Down-regulated or lower (23):
ADAR, APBA1, ARHGAP15, ATP6V0A2, BMP10, C1orf35, CACNA1I, CACNB1, CDK10, CHKA, CLDN15, DHRS2, ECEL1, EPOR, ERG, FAM149B1, FBXW4P1, GMIP, GOLGB1, PHGDH, RPP38, SATB1, TBP
